# IDI2

Organism: Homo sapiens
Source: CM4AI KOLF21J CRISPRi Gene Perturbation Atlas, Harmonizome

Up-regulated genes (26):
ATP1A4, VPREB3, EHD2, ZSCAN22, C1orf116, TAS2R31, SMAD3, ZC3H11C, PDGFB, RTP1, CFAP92, HSD17B2, PLEK2, FNDC9, KIAA1549L, LCN15, FAM110D, EBF1, PTGER4, AGGF1, SPMIP3, STAR, BEND6, ZNF664-RFLNA, SLC22A8,
NKX3-1
